# CPC001 HA1E 24H-diphenyleneiodonium chloride-10.0

Organism: Homo sapiens
Source: Enrichr library LINCS L1000 Chem Pert
Set type: genes differentially expressed after treatment with a drug or compound
Resource: https://clue.io/

Up-regulated or higher (74):
LAMA3, FRMD4B, EIF3A, NALF2, PPT1, CCDC15, YWHAE, CD3E, ZP2, CHRNA2, ZNF839, RNF34, ELP4, ACTB, TMEM97, NTRK1, ACO2, CLASP2, ASXL2, BHLHE40, AKR1B1, FOXG1, SMC4, CTTN, INVS,
TUBB6, FRS2, TBC1D31, ANGPT2, APOE, GADD45B, ANXA11, DNAJB2, PKLR, TGM1, ALDH4A1, CA4, KRT5, HAB1, ELK1, ASGR1, AHNAK, IL16, ANKRD10, GPER1, GLRX, ARHGEF6, G3BP2, CRYGC, OPCML,
NR1H2, ATP6V0A2, ACSL1, PTK2B, POLR1HASP, CD68, ADK, ATP11B, PLS1, HDAC6, TCP10L3, PKP3, MIF, XRCC4, PLPBP, PPIG, FMO2, ALDH1B1, GRN, CCDC144A, PPP1R17, SLC25A4, CALCRL, GAR1

Down-regulated or lower (97):
- AAGAB (alpha and gamma adaptin binding protein)
- ABCB6 (ATP binding cassette subfamily B member 6 (LAN blood group))
- ACAA2 (acetyl-CoA acyltransferase 2)
- ACTL7B (actin like 7B)
- ACTL8 (actin like 8)
- ADAM17 (ADAM metallopeptidase domain 17)
- AKT1 (AKT serine/threonine kinase 1)
- ALDH18A1 (aldehyde dehydrogenase 18 family member A1)
- AP3D1 (adaptor related protein complex 3 subunit delta 1)
- ARMC9 (armadillo repeat containing 9)
- ASAH1 (N-acylsphingosine amidohydrolase 1)
- B9D2 (B9 domain containing 2)
- BLOC1S1 (biogenesis of lysosomal organelles complex 1 subunit 1)
- BUB1 (BUB1 mitotic checkpoint serine/threonine kinase)
- C5 (complement C5)
- C6orf62 (chromosome 6 open reading frame 62)
- CACNB2 (calcium voltage-gated channel auxiliary subunit beta 2)
- CACNG4 (calcium voltage-gated channel auxiliary subunit gamma 4)
- CACNG5 (calcium voltage-gated channel auxiliary subunit gamma 5)
- CBFA2T2 (CBFA2/RUNX1 partner transcriptional co-repressor 2)
- CCDC91 (coiled-coil domain containing 91)
- CCKAR (cholecystokinin A receptor)
- CCNC (cyclin C)
- CD7 (CD7 molecule)
- CDC14A (cell division cycle 14A)
- CDC42EP2 (CDC42 effector protein 2)
- CEP135 (centrosomal protein 135)
- CHML (CHM like Rab escort protein)
- CIZ1 (CDKN1A interacting zinc finger protein 1)
- CLN8 (CLN8 transmembrane ER and ERGIC protein)
- CLPB (ClpB family mitochondrial disaggregase)
- CLTA (clathrin light chain A)
- CMKLR1 (chemerin chemokine-like receptor 1)
- CNOT3 (CCR4-NOT transcription complex subunit 3)
- CNOT8 (CCR4-NOT transcription complex subunit 8)
- COPZ1 (coat protein complex I subunit zeta 1)
- CPNE6 (copine 6)
- CRB1 (crumbs cell polarity complex component 1)
- CSNK1G1 (casein kinase 1 gamma 1)
- CYSLTR2 (cysteinyl leukotriene receptor 2)
- DCC (DCC netrin 1 receptor)
- DDX31 (DEAD-box helicase 31)
- DDX6 (DEAD-box helicase 6)
- DLGAP1 (DLG associated protein 1)
- DLGAP4 (DLG associated protein 4)
- DNAJC6 (DnaJ heat shock protein family (Hsp40) member C6)
- EIF3M (eukaryotic translation initiation factor 3 subunit M)
- EPB41L2 (erythrocyte membrane protein band 4.1 like 2)
- EPHA3 (EPH receptor A3)
- ERBIN (erbb2 interacting protein)
- ERVMER34-1 (endogenous retrovirus group MER34 member 1, envelope)
- FASTKD1 (FASTK mitochondrial RNA regulator 1)
- GPR65 (G protein-coupled receptor 65)
- GRID2 (glutamate ionotropic receptor delta type subunit 2)
- HESX1 (HESX homeobox 1)
- HSPA1L (heat shock protein family A (Hsp70) member 1 like)
- HSPG2 (heparan sulfate proteoglycan 2)
- ID4 (inhibitor of DNA binding 4)
- IDH3B (isocitrate dehydrogenase (NAD(+)) 3 non-catalytic subunit beta)
- IDH3G (isocitrate dehydrogenase (NAD(+)) 3 non-catalytic subunit gamma)
- IER3IP1 (immediate early response 3 interacting protein 1)
- IFI44L (interferon induced protein 44 like)
- IFNGR1 (interferon gamma receptor 1)
- IL17RC (interleukin 17 receptor C)
- IL22RA1 (interleukin 22 receptor subunit alpha 1)
- ITGB5 (integrin subunit beta 5)
- KLK13 (kallikrein related peptidase 13)
- L1CAM (L1 cell adhesion molecule)
- L1TD1 (LINE1 type transposase domain containing 1)
- LHCGR (luteinizing hormone/choriogonadotropin receptor)
- LINC00339 (long independently transcribed non-coding RNA 339)
- LPCAT4 (lysophosphatidylcholine acyltransferase 4)
- LYRM1 (LYR motif containing 1)
- MCUR1 (mitochondrial calcium uniporter regulator 1)
- NOLC1 (nucleolar and coiled-body phosphoprotein 1)
- NOS2 (nitric oxide synthase 2)
- NOTCH1 (notch receptor 1)
- NPR2 (natriuretic peptide receptor 2)
- NTRK2 (neurotrophic receptor tyrosine kinase 2)
- NUP133 (nucleoporin 133)
- OAZ2 (ornithine decarboxylase antizyme 2)
- PCLAF (PCNA clamp associated factor)
- PPAN (peter pan homolog)
- PTGDR (prostaglandin D2 receptor)
- PTGES (prostaglandin E synthase)
- PTPN21 (protein tyrosine phosphatase non-receptor type 21)
- RALGDS (ral guanine nucleotide dissociation stimulator)
- RENBP (renin binding protein)
- RGS2 (regulator of G protein signaling 2)
- RRP8 (ribosomal RNA processing 8)
- SLC5A6 (solute carrier family 5 member 6)
- SMNDC1 (survival motor neuron domain containing 1)
- SNCA (synuclein alpha)
- STAMBP (STAM binding protein)
- THAP11 (THAP domain containing 11)
- TMEM132A (transmembrane protein 132A)
- TSPAN3 (tetraspanin 3)
